# Mouse Cerebellum Mature Oligodendrocyte Markers PMID19013282

Organism: Mus musculus
Source: Enrichr library HDSigDB Mouse 2021
Set type: gene signatures collected for Huntington's disease research
Resource: https://www.hdinhd.org/

Genes (1085):
Rpe, Csf2ra, Mavs, Lamp2, Pacs2, Rhog, Dubr, Gmfb, Fktn, Acy1, Smad7, Ramp2, Tmeff1, Gprc5b, Enpp2, Noxo1, Cyp39a1, Slc44a1, Abhd14a, Cox6a2, Pdgfc, Cavin3, Septin7, Ly6g6d, Rnf157,
Fbxo2, Plp1, Jpt2, Micu2, Fam234b, Cklf, Pde6d, Wrap53, Slain1, Cdr2, Ccnyl1, Usp14, Tmod2, Dbndd2, Gosr1, Lpar1, Rnf130, Npc2, Irf4, Cdpf1, Nme6, Fkbp1a, Mtmr2, Pin4, Elovl7,
Top1mt, Slc4a2, Zfyve19, Cmss1, Tle1, Sar1a, Gfra1, Rhobtb3, Synj2, Birc3, Dpy19l1, Tm9sf3, Prickle4, Smco3, Gas5, Ell2, Bloc1s4, Txndc17, Dbf4, Smim3, Rpl22, Secisbp2l, Dnajc24, Taldo1, Prdx4,
Commd6, Lefty1, Maf1, Stard3nl, Scp2, Tmem143, Frmd4b, Sox8, Ctdsp2, Retsat, Sap18, Mad2l2, Lyrm2, Mrps23, Vat1, Tex52, Sel1l, Cdk5, Il33, Nol8, Rpusd3, P3h4, Xrcc3, Sorbs3, Stx18,
Pi4k2b, Ctxn1, Hsd17b10, Atraid, Prim2, Klk6, Sccpdh, Spats1, Trim36, Jmjd7, Gamt, Plekhb1, Cd9, Gca, Tent5c, Tent5a, Rps10, Rnf7, Rnf112, Nudt19, Med8, Fis1, Tmem14a, Plxdc2, Pcyt1b,
Tmigd1, Pou3f1, Tfdp2, Dgki, Kcnu1, Crybg2, Churc1, Rcc1, Usp9x, Crip1, Scyl1, Olig1, Pdk4, Adgra1, Xrcc4, Babam2, Map7, Emilin2, Dclre1b, Csrp1, Snap23, Dcaf17, Stmn1, Olfml1, Diablo,
Nkx6-2, Cenpw, Arhgap15, Fam131b, Caskin2, Tmem17, Rhoa, H2aj, Leprotl1, Aspa, Phgdh, Trim7, Nfx1, Amdhd2, Eml1, Elapor2, Ero1a, Il1rap, Dhrs7b, Lrig3, Twf1, Fbxo32, Rcan2, Taf9b, Gjc2,
Spock1, Mal, Tppp3, Cd52, Csf1, Cpm, Gtpbp4, Timp2, Bckdk, Nudt2, Reep3, Cd99, Cdv3, Plk3, Nudt7, Sirt2, Hbs1l, Rbks, Htra3, Depdc1b, Nkain2, Iah1, Pycard, Dusp19, Smim5,
Oxsm, Plekhg3, Rasgrp3, Frmd8, Nkain1, Commd9, Borcs8, Rbbp9, Ano4, Golga7, Colec11, Adcy5, Ddrgk1, Smim8, Sgce, Card19, Tll2, B3galt4, Ddc, Spock3, Eif4e2, Pmp22, Rpl18, Hyi, Mag,
Lrrc4b, Pclaf, Clns1a, Hapln2, Mog, Itgb4, Ccdc91, Serinc4, Wipf1, Tmeff2, Rpp40, Ppp1r3e, Agmo, Snurf, Cdk5rap2, Gk5, Med31, Rhob, Gstz1, Tnfrsf13c, Plekhf1, Wdr36, Swsap1, Arid5b, Dock5,
Mrpl36, Rassf4, Ralgds, Seh1l, B3gnt9, Polr3e, Racgap1, Tmem81, Fam178b, Aopep, Shkbp1, Fermt2, Afg2b, Calm3, Slc35a5, Bace2, Paqr8, Lgi3, Gng12, Snhg16, Jpx, Rbl2, Snapin, Tm9sf2, St7l,
Enpp4, Abhd4, Polr3k, Nol4l, Ola1, Nubp1, Mcee, Mrpl52, Tiparp, Wipi1, Cobl, Nubp2, Aldh3b1, Zscan21, Fance, Cript, Misp3, Ncf2, Elob, Spats2l, Paox, Tacc3, Glul, Smdt1, B3galt5,
Rasgrp2, Selenok, H2ac19, Slc25a39, Crebbp, Gorasp2, Pigz, Bola2, Nrgn, Ppox, Tceanc2, Aff3, Slc15a4, Gemin6, Gstk1, Erbb3, Casq1, Ddx10, Tmbim1, Prr5l, Cryab, Syngr2, Fscn1, Commd1, Spata24,
Fam13c, Dbi, Mrpl14, Ptp4a1, Nthl1, Tbc1d14, Gnao1, Rnf141, Anks1b, Armcx5, Myd88, Mrpl48, Efcab14, Smim26, Slirp, Efnb3, Nsmf, Gal3st1, Marchf1, Abhd5, E2f6, Ptk2, Cenpn, Adgrv1, Dnajc17,
Gstm2, Tmem248, Ncam1, Pttg1, Enpp1, Mn1, Rpp21, Tspan2, Myo1d, Vkorc1, Acy3, Tesk2, Mthfd2, Tmem63a, Msrb1, Stxbp3, Aldh9a1, Pdlim1, Shcbp1l, Cdh20, Cdkn2d, Rps15, Ifngr2, Mbp, Stard6,
Nde1, Arl2bp, Fbxo27, Aga, Eloc, Slc25a1, Leprot, Sgk2, Slpi, Wdfy1, Ap5z1, Gng11, Tlcd3a, Endod1, Blnk, Ten1, Esrp1, Scnm1, Fgf1, Lrrc57, Txndc12, Pnkp, Ubxn11, Pls1, Tsacc,
Tmed2, Pnkd, Slc46a1, Klhl4, Rpl17, Tmed10, Cilk1, Nras, Mipol1, Kazn, Nipsnap3b, Necap2, Aven, Gng8, Rps24, Pccb, Gltp, Med6, Tpd52l2, Mef2b, Acp1, Pbdc1, Cdh19, Ncor1, Atg4c,
Cgrrf1, Cttnbp2nl, Fah, Litaf, C1qtnf12, Bfsp2, Ctnnbip1, Fbxl5, Ube2a, Tmem117, Tmem278, Nup43, Gatm, Slc13a3, Fdft1, Pld6, Chid1, Ndrg1, Prima1, Cpd, Osbpl5, Tspan15, Mkrn3, Calm2, Dctn4,
S1pr5, Akip1, Sp2, Zbtb8os, Nudt8, Degs1l, Tor1aip1, Lrmda, Ddx21, Hmgcs1, Igsf11, Cltrn, Gpr37, S100a13, Ift43, Prkcq, Ada, Mul1, Rab7b, Cela1, Nabp2, Hint3, Lipt2, Fgfr2, Fam241a,
Cd82, Nutf2, Dnajb12, Parp3, Bche, Tmem106b, Ppcdc, Cln8, Pip4k2a, Tjp2, Spidr, Thbs3, Nenf, Ctsk, Acot1, Tnfaip6, Acss2, Herc1, Smtnl2, Shroom2, Trdmt1, Pou3f3, Slc25a13, Pdgfa, Rab2a,
Stxbp6, Ndufa7, Rps7, Nudt14, Rad23a, Ssb, Slc34a3, Psmd9, Pcp4l1, Carhsp1, Tmem106c, Mks1, Rffl, Pigbos1, Tmem192, Pcolce2, Wdr46, Gng7, Insc, Ldb3, Opalin, Tbc1d15, Plcl1, Tmem229a, Rhou,
Pet100, Ddx3y, B3gnt2, Shb, Pla2g12a, Rad51d, Nipa1, Cacul1, Hadh, Lbh, Reep5, Tcta, Vps52, Etv1, Mob3b, Arrdc3, Ogg1, Ddost, Pdk3, Ifrd2, Nsun6, Dnajc2, Carns1, Pop4, Ccdc89,
Rbm18, Abtb2, Dnaaf5, Nxpe4, Ccdc71l, Selenos, Cds2, Tns2, Trim13, Vamp5, Echs1, Garre1, Gad2, Pard3, Rab18, Mobp, Macir, Adamts4, Acsl1, Marcksl1, Sulf2, Mettl22, Mettl25, Zdhhc20, Golm2,
Ankub1, Med27, Uxt, Mxra7, Mpv17l2, H2bc21, Prkd3, Crtac1, Dhcr7, Aamdc, Septin4, Rpl36, Fhdc1, Fam229b, Pdcd5, H2ac12, Piga, Top2a, Folh1, Qpct, Adk, Phc1, Med28, Fam89a, Trim59,
Nkx2-2, Matn2, Nfs1, Serp1, Arl4d, Sh3glb1, Sh3kbp1, Rps27l, Fancc, Mif4gd, Lamp5, Rprm, Fhit, Pxmp4, Depdc7, Grb14, Siah2, Med29, Mest, Arl2, Pfn1, Dock10, Lrrc8d, Rpl37rt, Ermn,
Enpp3, Ptgds, Apool, Stmn4, Vmp1, Pphln1, Pon2, Errfi1, Sec11c, Gpr107, Cdk4, Vps25, Pink1, Stk39, Parn, Rhpn2, Sh3gl3, Svip, Slc25a47, Mpc1, Bet1, Dact3, Amn1, Ppp1r14a, Psmd10,
Adamtsl1, H2bc15, Upf1, Pex3, Cnp, Spopl, St6galnac3, Lsm5, Siva1, Anapc11, Mrpl55, Hebp1, Bri3, Znhit1, Taf10, Snx7, Elovl1, Galnt6, Kcp, Med30, Gab1, Emc6, Mthfs, Sox10, Lzic,
Enpp6, Tm7sf3, Snrpn, Inpp5k, Olig2, Cyb561d2, Wscd1, Pllp, Hsbp1, Imp3, Gabrr2, Mtus1, Tmem98, Cpne6, Rhoc, Ninj2, Mkrn1, Septin10, Tmem123, Dusp28, Rnasek, Plpp2, Cyb5r2, Myo1e, Tmsb4x,
Ttc1, Timcc, Pdxdc1, Art3, Commd2, Tenm4, Ifit2, Shcbp1, Gabarap, Slco2b1, Fdps, Tpm3, Erh, Tmem97, Mrps7, Cox16, Mrpl33, Kctd13, Mta3, Sec61g, Gsto2, Bloc1s1, Atg4a-ps, Dynlrb1, Atox1,
H2ac13, Stimate, Kctd4, Ldah, Gpt2, Arhgap1, Plekhh1, Syt11, Klhl2, Pter, Dnajc18, Cdc37l1, Commd3, Pigm, Gpr62, Tpmt, Mzb1, Sfrp4, Ankrd49, Pmm2, Scn2b, Tmem243, Nhp2, Mbd2, S100a1,
Zmat5, Optn, Rgs3, Uqcr10, Rad23b, Adipor1, Rasl12, Relb, Efhd1, Btd, Spacdr, Ptdss1, Rapgef5, H2ac23, Hsd17b12, Pla2g4a, Coro1c, Rps27, Slc6a8, Eny2, Ttc9, Sall1, Josd2, Zeb2, Ak3,
Get4, Ing5, Tatdn1, Cmtm5, Rprd1a, Cd2bp2, Cdkn1b, Lap3, Fa2h, Mri1, Jam3, Il12rb1, Rnaseh2b, Dnajc19, Osbpl6, Nipal4, Rras2, Ptpdc1, Cep85, Nsmce1, Arf4, Ubxn8, Cenpl, Apod, Sass6,
Cerox1, Npb, Arhgef10, Npc1, Myl4, Dusp15, Anln, Ptk2b, Sema4d, Arhgef2, Stx6, Prrc1, Dcaf7, Fbxo36, Aplp1, Plxnb3, Epb41l3, Prm1, Shtn1, Glod4, Mettl1, Tbl1xr1, Ptprd, Ostc, Syf2,
Lrrc1, Dcaf12, Arsg, Il18, Xaf1, Plaat3, Insig1, Gsn, Ubxn1, Slc68a2, Sft2d1, Slc45a3, H2bc6, Rbm11, Cenps, Pgap2, Pex5l, Ncam2, Psat1, Smc1a, Stx1a, Pde8a, Cdh11, Chrm1, Epb41l4a,
Ggh, Rpl37a, Ankrd13a, Erbin, Rftn1, Klf6, Gnpnat1, Rnf138rt1, Lsm10, Ncbp2, Ndufs5, Vps36, Dnm3, Fbxo7, Exoc6, Rasa1, Adi1, Cldnd1, Scarb2, Mdp1, Adamtsl4, Sspn, Tmem125, Pole3, St6gal1,
Cers2, Trmt10a, Tle6, Slc72a1, Ormdl2, Vwa1, M6pr, Pdlim2, Afap1l1, Nod1, Tmem14c, Krcc1, Kctd3, Clmn, Tmem144, Eps15, Rybp, Vamp3, Fam151b, Dnm2, Rrm2b, Tmem151a, Mfsd1, Eloa, Sft2d2,
Baz1b, Mrpl20, Dgcr6, Ddr1, Cenpa, Serinc5, H2ac22, Pfdn5, Fech, Dr1, Psmb1, Timm10b, Khdrbs3, Cyp20a1, Ldlrad4, Tmem9b, Capzb, S100a16, Tomm6, Tcea1, Tm2d2, Rdh5, Prr18, Egfr, Srd5a1,
Mid1ip1, Fut10, Evi2a, Calm1, Myrf, Sgk1, Sh3bgrl3, Mcts2, Tgfbi, Tor1aip2, Cdkn1c, Ubl5, Sc5d, Slc48a1, Ccnd2, Rbx1, Fbxw2, Msmo1, Cldn14, H2ac4, Nkd1, Bcas1, H2bc14, Nfkbia, Pold3,
Dnajc21, Stam2, Omg, Lamtor1, Cyb5b, Tox3, Bmp2k, Anapc15-ps, Htatsf1, Bmp2, Aurkaip1, Pmm1, Ube2l3, Tnni1, Sort1, Sgms1, Srprb, Edil3, Sptbn1, Lpcat2, Tmcc3, Enoph1, Mea1, Dmrta1, Otud7b,
Epb41l2, Tpm1, Synm, Haus2, Txnrd1, Hepacam, Gusb, Septin8, Stard5, Grhpr, Rabac1, Dtwd2, Pkd2l1, Trip4, Aif1l, Ints13, Spsb1, Fabp5, Tgfa, Bin1, Marchf8, Gjb1, Bace1, Cdk18, Shisa4,
Snx5, Abcb8, Shroom1, Polr3d, Pdk1, Rap1a, Miip, Gpr137b, Ppp2r3a, Cks1b, Scarb1, Riox2, Strap, Bpgm, Prrg1, Mboat1, Tmem242, Srp14, Tmem42, Cdc42ep2, Qdpr, Fam3a, Senp8, Sdf2l1, Nsun3,
Hhip, Lpar6, Slc35b2, Saxo2, P4htm, Tppp, Ndufaf2, Ube2d3, Dusp7, S100b, Gng5, Scoc, S100a6, Thap2, Ccdc13, Bet1l, E2f2, Snx6, Pkmyt1, Dnajc14, Atp10b, Nudt13, Scamp5, Rnf220, Tmem268,
Dusp3, Mapk8ip1, Apln, Rassf2, Cdc50a, Slco3a1, Rpa2, Gfer, Gjc3, Tpst1, Mapk3, Rad1, Cpa2, Cstb, Gadd45gip1, Cpox, Mtf1, Dpm1, Atp2c1, Rab37, Nmral1, Agbl3, Lrrc28, Ap2a1, Cldn11,
Nfe2l3, Yif1a, Itgb3bp, Limd1, Rnf13, Lgals2, Gna12, Snx22, Slc25a10, Arpp19

Study: PMID:19013282
